Gene list: CPC006 HT115 6H-niguldipine hydrochloride-10.0
Species: Homo sapiens
Database: Enrichr library LINCS L1000 Chem Pert
Set type: genes differentially expressed after treatment with a drug or compound
Resource: https://clue.io/

Up-regulated or higher (91):
ABCA5, ACSBG1, ADAM28, ADH5, ALMS1, AMDHD2, AOX1, APEH, APMAP, APOE, APOOL, AQP1, ARHGAP28, ARHGEF17, ARID1A, ASMT, ASPN, ASRGL1, ATP11A, ATP1A1, ATRX, ATXN2L, ATXN7L1, BAHCC1, BCKDK,
BCL10, BCLAF1, BHLHE40, CALM1, CCL18, CCR9, CD33, CD44, CDX1, CEP72, CERS4, CGGBP1, CHD8, CLDN7, CLN8, CPS1, CYB561, DDX19A, DLEC1, EHD1, EHMT1, EIF1AX, EMC7, EPHA7, ERAP1,
FAIM, FAM149B1, FBXL12, FDFT1, FZD1, GFAP, HDC, HNF4G, IFNA2, IGFALS, IGFBP1, IGSF9B, IL13RA1, ITFG2, ITGA8, ITPR1, NOS3, NOTCH1, NPRL3, NRP2, PCGF2, PHKB, PRL, RASSF2, REEP5,
SH3BP5, SLC27A3, SORBS3, SPAG7, TBC1D1, TOR1AIP1, UBQLN2, UTP14A, VAV3, VIPAS39, ZNF783, ZNF787, ZNF79, ZNHIT2, ZNHIT3, ZNHIT6

Down-regulated or lower (42):
- ADRA1A (adrenoceptor alpha 1A)
- AGRN (agrin)
- ALOX12P2 (arachidonate 12-lipoxygenase pseudogene 2)
- ARMH3 (armadillo like helical domain containing 3)
- ATP2B2 (ATPase plasma membrane Ca2+ transporting 2)
- C2CD2 (C2 calcium dependent domain containing 2)
- CCND3 (cyclin D3)
- CD320 (CD320 molecule)
- CDC16 (cell division cycle 16)
- CDK16 (cyclin dependent kinase 16)
- CTSD (cathepsin D)
- CYP2E1 (cytochrome P450 family 2 subfamily E member 1)
- CYP4F11 (cytochrome P450 family 4 subfamily F member 11)
- DCAF8 (DDB1 and CUL4 associated factor 8)
- DMPK (DM1 protein kinase)
- DNAJC7 (DnaJ heat shock protein family (Hsp40) member C7)
- ELAVL1 (ELAV like RNA binding protein 1)
- FCAR (Fc alpha receptor)
- FERMT2 (FERM domain containing kindlin 2)
- FGF18 (fibroblast growth factor 18)
- GAS7 (growth arrest specific 7)
- GNRHR (gonadotropin releasing hormone receptor)
- HOXD10 (homeobox D10)
- HSPA1A (heat shock protein family A (Hsp70) member 1A)
- IFT122 (intraflagellar transport 122)
- IL16 (interleukin 16)
- KIAA0509
- LHFPL6 (LHFPL tetraspan subfamily member 6)
- LOC100508797
- LOC220594
- MAPKAPK2 (MAPK activated protein kinase 2)
- MELK (maternal embryonic leucine zipper kinase)
- NALF2 (NALCN channel auxiliary factor 2)
- NUS1P3 (NUS1 pseudogene 3)
- OR1D2 (olfactory receptor family 1 subfamily D member 2)
- PCBD1 (pterin-4 alpha-carbinolamine dehydratase 1)
- PIN1 (peptidylprolyl cis/trans isomerase, NIMA-interacting 1)
- PKLR (pyruvate kinase L/R)
- PPID (peptidylprolyl isomerase D)
- PTGS2 (prostaglandin-endoperoxide synthase 2)
- RAB2A (RAB2A, member RAS oncogene family)
- RECK (reversion inducing cysteine rich protein with kazal motifs)
